Organism: Homo sapiens
Source: BioGRID ORCS
Library: CRISPRi Targeted Library (Weissman, 2017) (CRISPRi, inhibition, dCas9-KRAB)
Format: Pool, positive and negative selection
Genes scored: 1028
Analysis: Log2 Fold Change (L2FC)
Hit criterion: Score.1 (Rho (Log2e Treated vs. Untreated)) > 0.15 OR Score.1 (Rho (Log2e Treated vs. Untreated)) < -0.15
Study: Jost M (2017), PMID 28985505

Hits (322):
HSD17B12, CYB5B, CAD, VPS29, RAD9B, SEH1L, PSMD4, NRBP1, TAF2, MED19, REXO2, MED24, MED23, GAB2, CASP8AP2, STAT5B, PEX5, SLC7A1, MED11, VPS35, HSD17B10, EIF4G2, EMC2, CCNC, EIF3H,
PPP2R1A, WAPL, MTHFD1, MED16, TRRAP, UMPS, MED14, PNISR, SOS1, MAX, TAFAZZIN, MRPS9, GFI1B, IMPDH2, MAPKAP1, MRPL17, SAE1, RBM12, MED12, HACD2, MRPS33, PPP1R8, PEX13, MRPL18, PSMD7,
MED17, MED9, MRPL22, WDR77, MRPL42, PPP2R2A, SSBP1, MRPS21, VARS2, LSM12, TCERG1, MRPS11, MED28, MRPS35, CDK6, MRPL33, VPS16, PPP2CA, RANBP3, MED7, MED22, MED8, GET3, MED21, COX11,
NUP58, AFG3L2, GTF2H1, MTPAP, DNASE1L1, POLR3B, MRPL34, PTCD1, RPL28, MRPS23, MRPL13, HYPK, MRPS5, PARS2, MRPL10, EIF3D, INPPL1, PRMT5, MRPL55, MRPL37, MRPL36, DAP3, VPS4A, MED29, MRPS12,
PGK1, MRPS17, MRPL19, TTI2, GTF2H4, CLNS1A, MAU2, EXOSC9, MTHFD2, BCR, ATP5PB, MAPK14, MRPL32, MNAT1, MRPL57, GTF2B, RNF20, PSMD12, MRPL3, MAP2K3, NUDT21, TTI1, SUPT6H, RNGTT, MRPL43,
CHD4, TRMT10C, WDR7, XPO1, GINS4, POLR3A, POLR1G, RPTOR, WDR3, TMX2, MED1, TRMT5, MRPL46, MRPS14, MRPS18A, TPR, INTS3, RICTOR, MTBP, C17orf100, HBS1L, PNPT1, EFL1, SFXN1, MRPS28,
ERCC3, PSMC2, EXOSC4, GTF2E1, PPP1R10, MRPL27, TARS2, MTERF3, GTF2H5, HPS5, DMAC1, MRPS10, MED10, METTL17, ATP5F1B, UQCRB, EXOC2, SUPV3L1, MICOS10-NBL1, MICOS10, MED31, HCCS, RPL36A-HNRNPH2, NUP54, CHAF1B,
MRGBP, PSMA7, NDUFA9, STXBP4, NOP10, MRPS27, TIMM9, PGAM1, SCO1, SLC25A10, ADPRM, RPL36A, UBA1, GRSF1, GTF2A2, MRPL24, MRPL30, MRPS18B, MMD, MRPL39, IWS1, MRPS25, TAF1, MTMR9, NSMCE3,
LARS2, VMP1, POLG2, TIMELESS, YLPM1, SP1, CCDC174, UBE2I, AARS2, ERAL1, SNRNP70, NDUFA8, NDUFAF5, MYB, LAMTOR3, ARID2, MRPS24, DHX29, CPSF6, CCNF, LAMTOR5, PFAS, RAD51, OXA1L, MRPS16,
MRPL58, NDUFB2, MRPL9, TIMM23, CARS2, RPL9, QARS1, OPA1, RNF146, ZNHIT6, TAMM41, RARS2, LAMTOR4, TIMM23B, ORC1, BTF3, PRPF39, MRPL14, MCM4, KDM1A, NDUFB4, WNK1, KLF1, GTF2A1, EXOSC6,
GATB, ATRX, PITRM1, COX7C, EIF6, FTSJ3, DMAP1, RMP64, POLR2D, EIF2B2, METAP2, ATP6V1C1, EXOSC2, SHOC2, CTCF, DDOST, ATP5MF, NDUFB10, CDS2, PSMA2, ATP5MF-PTCD1, ABCB7, DBR1, MZT1, NDUFS1,
TUBA1B, EMSY, NDUFB8, COX16, CHAF1A, MARS2, TAF13, SLC38A2, ELP4, NDUFS8, NRF1, CENATAC, NARS2, MCM3, ATP1A1, COX6C, VPS39, FBXO28, IMMT, PTBP1, ORC5, TONSL, HUS1, ACACA, EFR3A,
NDUFB1, RBBP8, NDUFA6, ALAD, PDSS2, GTSE1, GPATCH8, SESN2, CCNB1, PTPN2, NUDCD2, MYBL2, DLGAP5, SERBP1, SETD5, SGO1, GPS2, NAA30, CDKN1C, SPI1, PTPN1, KICS2

Screen: Gene inhibition affects response to chemical in K-562, Vinblastine 10.0 nM
inhibition of hit genes results in decreased sensitivity to vinblastine (positive rho score) or increased sensitivity to vinblastine (negative rho score)
Cells: K-562 (Chronic Myeloid Leukemia Cell Line)
Setup: Drug Exposure, 14 Days, Vinblastine 10.0 nM
Phenotype: response to chemicals
